# CRCGN011_HEPG2_24H:I04

Organism: Homo sapiens
Source: Harmonizome dataset Carcinogenome Chemical Perturbation Carcinogenicity Signatures
Set type: small molecule perturbation
Association: gene-small molecule perturbation associations by differential expression of gene following small molecule perturbation
Measurement: gene expression by L1000 assay

methapyrilene 2.6 um perturbation at 24 h in HEPG2 (Carcinogenome)

Increased expression (82):
- E2F2 (E2F transcription factor 2)
- UBQLN2 (ubiquilin 2)
- ST3GAL5 (ST3 beta-galactoside alpha-2,3-sialyltransferase 5)
- GPATCH8 (G-patch domain containing 8)
- INPP4B (inositol polyphosphate-4-phosphatase type II B)
- PNKP (polynucleotide kinase 3'-phosphatase)
- CARMIL1 (capping protein regulator and myosin 1 linker 1)
- MYLK (myosin light chain kinase)
- PPARG (peroxisome proliferator activated receptor gamma)
- MINDY1 (MINDY lysine 48 deubiquitinase 1)
- NFIL3 (nuclear factor, interleukin 3 regulated)
- MCOLN1 (mucolipin TRP cation channel 1)
- FZD7 (frizzled class receptor 7)
- PEX11A (peroxisomal biogenesis factor 11 alpha)
- NOTCH1 (notch receptor 1)
- STIMATE (STIM activating enhancer)
- DCUN1D4 (defective in cullin neddylation 1 domain containing 4)
- ABHD6 (abhydrolase domain containing 6, acylglycerol lipase)
- SSBP2 (single stranded DNA binding protein 2)
- ADGRE5 (adhesion G protein-coupled receptor E5)
- TIAM1 (TIAM Rac1 associated GEF 1)
- SNX7 (sorting nexin 7)
- DYNLT3 (dynein light chain Tctex-type 3)
- PLSCR3 (phospholipid scramblase 3)
- CPNE3 (copine 3)
- PLCXD1 (phosphatidylinositol specific phospholipase C X domain containing 1)
- CEBPZ (CCAAT enhancer binding protein zeta)
- GYG2 (glycogenin 2)
- IGSF1 (immunoglobulin superfamily member 1)
- IKZF1 (IKAROS family zinc finger 1)
- IL11RA (interleukin 11 receptor subunit alpha)
- TSHB (thyroid stimulating hormone subunit beta)
- MXRA8 (matrix remodeling associated 8)
- DUOX2 (dual oxidase 2)
- KRT75 (keratin 75)
- LMO3 (LIM domain only 3)
- NUP133 (nucleoporin 133)
- CCNF (cyclin F)
- COQ8A (coenzyme Q8A)
- MCTP2 (multiple C2 and transmembrane domain containing 2)
- EVL (Enah/Vasp-like)
- COG4 (component of oligomeric golgi complex 4)
- IL12RB2 (interleukin 12 receptor subunit beta 2)
- KNTC1 (kinetochore associated 1)
- RXRG (retinoid X receptor gamma)
- ADAT1 (adenosine deaminase tRNA specific 1)
- MEST (mesoderm specific transcript)
- NFATC4 (nuclear factor of activated T cells 4)
- GAL3ST4 (galactose-3-O-sulfotransferase 4)
- ROPN1B (rhophilin associated tail protein 1B)
- TG (thyroglobulin)
- COL6A2 (collagen type VI alpha 2 chain)
- ITGA9 (integrin subunit alpha 9)
- ACACB (acetyl-CoA carboxylase beta)
- GALR3 (galanin receptor 3)
- JADE2 (jade family PHD finger 2)
- PFKFB1 (6-phosphofructo-2-kinase/fructose-2,6-biphosphatase 1)
- TRMT9B (tRNA methyltransferase 9B (putative))
- S100B (S100 calcium binding protein B)
- CT55 (cancer/testis antigen 55)
- CNGA1 (cyclic nucleotide gated channel subunit alpha 1)
- CAMK1G (calcium/calmodulin dependent protein kinase IG)
- TRMT2B (tRNA methyltransferase 2B)
- NMU (neuromedin U)
- GNGT2 (G protein subunit gamma transducin 2)
- PARM1 (prostate androgen-regulated mucin-like protein 1)
- GHRHR (growth hormone releasing hormone receptor)
- PAX9 (paired box 9)
- ACBD3 (acyl-CoA binding domain containing 3)
- ZNF280A (zinc finger protein 280A)
- RANBP6 (RAN binding protein 6)
- BIN3 (bridging integrator 3)
- HNRNPH2 (heterogeneous nuclear ribonucleoprotein H2)
- POLR1E (RNA polymerase I subunit E)
- RRS1 (regulator of ribosome synthesis 1)
- GFRA2 (GDNF family receptor alpha 2)
- PLCD1 (phospholipase C delta 1)
- HLA-DRA (major histocompatibility complex, class II, DR alpha)
- STAT4 (signal transducer and activator of transcription 4)
- COL5A3 (collagen type V alpha 3 chain)
- COL11A1 (collagen type XI alpha 1 chain)
- ARMCX3 (armadillo repeat containing X-linked 3)

Decreased expression (41):
- CCNB2 (cyclin B2)
- HSD17B11 (hydroxysteroid 17-beta dehydrogenase 11)
- TRIB3 (tribbles pseudokinase 3)
- ITGAE (integrin subunit alpha E)
- CNDP2 (carnosine dipeptidase 2)
- CDKN1B (cyclin dependent kinase inhibitor 1B)
- NT5DC2 (5'-nucleotidase domain containing 2)
- VAT1 (vesicle amine transport 1)
- RGS2 (regulator of G protein signaling 2)
- PKIG (cAMP-dependent protein kinase inhibitor gamma)
- DUSP11 (dual specificity phosphatase 11)
- PCNA (proliferating cell nuclear antigen)
- NPDC1 (neural proliferation, differentiation and control 1)
- TLCD3A (TLC domain containing 3A)
- C2CD2 (C2 calcium dependent domain containing 2)
- AZGP1 (alpha-2-glycoprotein 1, zinc-binding)
- RNF167 (ring finger protein 167)
- WASHC4 (WASH complex subunit 4)
- SLC7A5 (solute carrier family 7 member 5)
- FIS1 (fission, mitochondrial 1)
- FBXL12 (F-box and leucine rich repeat protein 12)
- CD58 (CD58 molecule)
- DRAM1 (DNA damage regulated autophagy modulator 1)
- POLR2H (RNA polymerase II, I and III subunit H)
- BORCS6 (BLOC-1 related complex subunit 6)
- BICD1 (BICD cargo adaptor 1)
- PCK2 (phosphoenolpyruvate carboxykinase 2, mitochondrial)
- DCK (deoxycytidine kinase)
- TBC1D8 (TBC1 domain family member 8)
- FOS (Fos proto-oncogene, AP-1 transcription factor subunit)
- FIBP (FGF1 intracellular binding protein)
- NIT2 (nitrilase family member 2)
- SLC7A11 (solute carrier family 7 member 11)
- SAC3D1 (SAC3 domain containing 1)
- NT5C (5', 3'-nucleotidase, cytosolic)
- SAV1 (salvador family WW domain containing protein 1)
- P2RX5 (purinergic receptor P2X 5)
- CDR2L (cerebellar degeneration related protein 2 like)
- SOAT2 (sterol O-acyltransferase 2)
- RFC2 (replication factor C subunit 2)
- CUEDC2 (CUE domain containing 2)
